Organism: Homo sapiens
Source: Enrichr library LINCS L1000 Chem Pert
Set type: genes differentially expressed after treatment with a drug or compound
Resource: https://clue.io/

Up-regulated or higher (63):
LBH OXTR ACTA2 S100A10 COL1A1 IGFBP3 STAT3 IL6ST HSPA2 GADD45B IFITM2 KRT14 NUPR1 TNFSF10 C1S NFKBIA TPM1 XAF1 MX1 MYL9 GAS6 GRN COL5A1 IFI6 FZD2
CDH3 ISG15 F12 CRISPLD2 HLA-B CRELD2 S100A7 COL3A1 CDKN1C NNMT DCN TAGLN EPAS1 HERC5 PDCD4 HSP90B1 CXCL14 ADCY9 EIF2S3 HMOX1 LAMP1 MT1M HSPB1 SAMD4A MATN2
AQP3 HOOK2 FSTL1 FADS3 ADM IFIT5 ASS1 GNAI1 COL1A2 IFIT1 IFI44L NXN LPL

Down-regulated or lower (73):
- MET (MET proto-oncogene, receptor tyrosine kinase)
- EGR3 (early growth response 3)
- HMGA1 (high mobility group AT-hook 1)
- DUSP6 (dual specificity phosphatase 6)
- LMO3 (LIM domain only 3)
- SRGN (serglycin)
- G0S2 (G0/G1 switch 2)
- KYNU (kynureninase)
- DUSP4 (dual specificity phosphatase 4)
- EGR2 (early growth response 2)
- MARCKSL1 (MARCKS like 1)
- NTRK2 (neurotrophic receptor tyrosine kinase 2)
- ENC1 (ectodermal-neural cortex 1)
- S100A12 (S100 calcium binding protein A12)
- CHI3L1 (chitinase 3 like 1)
- CP (ceruloplasmin)
- SPRY4 (sprouty RTK signaling antagonist 4)
- CXCL5 (C-X-C motif chemokine ligand 5)
- ENPP1 (ectonucleotide pyrophosphatase/phosphodiesterase 1)
- CSGALNACT1 (chondroitin sulfate N-acetylgalactosaminyltransferase 1)
- SPRY2 (sprouty RTK signaling antagonist 2)
- TSPAN8 (tetraspanin 8)
- STEAP1 (STEAP family member 1)
- FGG (fibrinogen gamma chain)
- DUSP2 (dual specificity phosphatase 2)
- STX1A (syntaxin 1A)
- MMP1 (matrix metallopeptidase 1)
- MMP10 (matrix metallopeptidase 10)
- PLAUR (plasminogen activator, urokinase receptor)
- ALOX5AP (arachidonate 5-lipoxygenase activating protein)
- LYZ (lysozyme)
- CEACAM6 (CEA cell adhesion molecule 6)
- SLC14A1 (solute carrier family 14 member 1 (Kidd blood group))
- HMGA2 (high mobility group AT-hook 2)
- LTF (lactotransferrin)
- PLS1 (plastin 1)
- PRSS3 (serine protease 3)
- SPRY1 (sprouty RTK signaling antagonist 1)
- ETV1 (ETS variant transcription factor 1)
- AREG (amphiregulin)
- MLPH (melanophilin)
- NELL2 (neural EGFL like 2)
- BCL2A1 (BCL2 related protein A1)
- NAMPT (nicotinamide phosphoribosyltransferase)
- SOX9 (SRY-box transcription factor 9)
- FERMT1 (FERM domain containing kindlin 1)
- DOCK4 (dedicator of cytokinesis 4)
- PTGS2 (prostaglandin-endoperoxide synthase 2)
- S100P (S100 calcium binding protein P)
- APOC1 (apolipoprotein C1)
- LPXN (leupaxin)
- TFPI2 (tissue factor pathway inhibitor 2)
- TNFAIP6 (TNF alpha induced protein 6)
- PCSK1 (proprotein convertase subtilisin/kexin type 1)
- HP (haptoglobin)
- NPTX2 (neuronal pentraxin 2)
- EREG (epiregulin)
- BHLHE41 (basic helix-loop-helix family member e41)
- HNMT (histamine N-methyltransferase)
- TFF1 (trefoil factor 1)
- IVNS1ABP (influenza virus NS1A binding protein)
- CADPS2 (calcium dependent secretion activator 2)
- AGTR1 (angiotensin II receptor type 1)
- MMP9 (matrix metallopeptidase 9)
- DNAJC12 (DnaJ heat shock protein family (Hsp40) member C12)
- DUSP5 (dual specificity phosphatase 5)
- SERPINA1 (serpin family A member 1)
- CEP15 (centrosomal protein 15)
- AGR2 (anterior gradient 2, protein disulphide isomerase family member)
- ITPR1 (inositol 1,4,5-trisphosphate receptor type 1)
- EDNRA (endothelin receptor type A)
- STC1 (stanniocalcin 1)
- KDM7A (lysine demethylase 7A)

Set: LJP006 HME1 24H-AS-605240-0.12
